CPC013 SKB 24H-BRD-K53331454-10.0
Homo sapiens, Enrichr library LINCS L1000 Chem Pert

Set type: genes differentially expressed after treatment with a drug or compound
Resource: https://clue.io/

Up-regulated or higher (51):
ADRB2, CNOT8, H2AC11, BABAM2, DNTTIP2, CLDN7, ICMT, CCDC25, ITGB3, CLCA2, AAK1, CAPRIN1, RETREG2, MTCL1, BAHD1, ITGB1BP1, PRKAR1B, CHD5, ST3GAL6, CHMP3, CASP10, DHRS7, VIPAS39, DDX17, CENPN,
ALDH18A1, L1CAM, ELF5, RARB, C6orf62, PRKAR1A, EIF4E, FUBP1, BEND5, AMPD2, MYO10, PMPCA, CD7, EIF4B, ADGRB1, NOP14-AS1, PNLIPRP2, NR2F6, ARMCX6, DUSP3, B4GALT4, ARHGAP35, AFM, CACNG5, GPATCH8,
DHRS9

Down-regulated or lower (32):
PSMB5, ICOS, TOX4, ACTL7A, TNFRSF21, NR0B1, HDGFL3, UBR7, NR0B2, CEP135, LMX1B, ATP6V1D, BBX, MARCHF1, NRXN3, TAF7L, LHX1, FZD9, PVR, FOXC2, CHIC2, ATG9A, ECPAS, NR4A2, TMCC1,
TBC1D1, GPD2, DMAC2, CD3E, PTMA, IL6ST, MPZL1
